Gene set: LJP006 MCF10A 3H-WYE-125132-0.12
Species: Homo sapiens
Database: Enrichr library LINCS L1000 Chem Pert
Set type: genes differentially expressed after treatment with a drug or compound
Resource: https://clue.io/

Up-regulated or higher (46):
- APLP2 (amyloid beta precursor like protein 2)
- APOBEC3B (apolipoprotein B mRNA editing enzyme catalytic subunit 3B)
- CAV1 (caveolin 1)
- CAV2 (caveolin 2)
- CCNG2 (cyclin G2)
- CDKN1B (cyclin dependent kinase inhibitor 1B)
- CEP15 (centrosomal protein 15)
- CIRBP (cold inducible RNA binding protein)
- CITED2 (Cbp/p300 interacting transactivator with ED-rich tail 2)
- CSGALNACT1 (chondroitin sulfate N-acetylgalactosaminyltransferase 1)
- CSTA (cystatin A)
- CYTH1 (cytohesin 1)
- DKK1 (dickkopf Wnt signaling pathway inhibitor 1)
- EFEMP1 (EGF-like fibulin extracellular matrix protein 1)
- EGFR (epidermal growth factor receptor)
- EPS8 (EGFR pathway substrate 8, signaling adaptor)
- ETV1 (ETS variant transcription factor 1)
- FOS (Fos proto-oncogene, AP-1 transcription factor subunit)
- GNG11 (G protein subunit gamma 11)
- GPX3 (glutathione peroxidase 3)
- GPX4 (glutathione peroxidase 4)
- H2BC8 (H2B clustered histone 8)
- HBP1 (HMG-box transcription factor 1)
- HNMT (histamine N-methyltransferase)
- IGFBP7 (insulin like growth factor binding protein 7)
- IRS2 (insulin receptor substrate 2)
- KRT7 (keratin 7)
- KRT81 (keratin 81)
- LIMCH1 (LIM and calponin homology domains 1)
- NR2F2 (nuclear receptor subfamily 2 group F member 2)
- NT5E (5'-nucleotidase ecto)
- NUPR1 (nuclear protein 1, transcriptional regulator)
- PAPSS2 (3'-phosphoadenosine 5'-phosphosulfate synthase 2)
- PEG10 (paternally expressed 10)
- PENK (proenkephalin)
- PKIG (cAMP-dependent protein kinase inhibitor gamma)
- PSD3 (pleckstrin and Sec7 domain containing 3)
- SFRP1 (secreted frizzled related protein 1)
- TFPI (tissue factor pathway inhibitor)
- TFPI2 (tissue factor pathway inhibitor 2)
- TGFBR2 (transforming growth factor beta receptor 2)
- TMT1A (thiol methyltransferase 1A)
- TRIM2 (tripartite motif containing 2)
- TSC22D3 (TSC22 domain family member 3)
- TXNIP (thioredoxin interacting protein)
- ZBTB18 (zinc finger and BTB domain containing 18)

Down-regulated or lower (52):
AGT AKAP12 ALB CBFB CEACAM1 CEACAM5 CFB CFI CREM CXCL10 CXCL11 CXCL14 CYCS DACH1 DDX3Y DNAJA1 FABP5 FASTKD5 FGFR3 GBP1 GCH1 GPX2 HLA-DPA1 HMGCS1 HP
HSPA1A IDH3A IDO1 IL1RN LAPTM4B LEF1 MEIS1 MMP9 NOP56 PPIF QDPR RPS4Y1 RSAD2 S100A12 SATB1 SCGB2A1 SERPINB3 SERPINB4 SLC16A1 SLC27A2 SPINK1 SPP1 SPRR1A SPRR3 SQLE
TOX3 TSPAN8
